LJP008 A375 24H-methylstat-10
Homo sapiens, Enrichr library LINCS L1000 Chem Pert

Set type: genes differentially expressed after treatment with a drug or compound
Resource: https://clue.io/

Up-regulated or higher (100):
- PDLIM5 (PDZ and LIM domain 5)
- WLS (Wnt ligand secretion mediator)
- CRISP3 (cysteine rich secretory protein 3)
- BASP1 (brain abundant membrane attached signal protein 1)
- LXN (latexin)
- CTSL (cathepsin L)
- CPA3 (carboxypeptidase A3)
- AIM2 (absent in melanoma 2)
- SLC7A11 (solute carrier family 7 member 11)
- GALNT3 (polypeptide N-acetylgalactosaminyltransferase 3)
- TXNRD1 (thioredoxin reductase 1)
- LTF (lactotransferrin)
- NTRK2 (neurotrophic receptor tyrosine kinase 2)
- KLF6 (KLF transcription factor 6)
- SLC16A6 (solute carrier family 16 member 6)
- CDKN1A (cyclin dependent kinase inhibitor 1A)
- UCHL1 (ubiquitin C-terminal hydrolase L1)
- GREM1 (gremlin 1, DAN family BMP antagonist)
- DUSP5 (dual specificity phosphatase 5)
- SLC1A1 (solute carrier family 1 member 1)
- SATB2 (SATB homeobox 2)
- HMOX1 (heme oxygenase 1)
- CREM (cAMP responsive element modulator)
- AMDHD2 (amidohydrolase domain containing 2)
- TGIF1 (TGFB induced factor homeobox 1)
- TSC22D3 (TSC22 domain family member 3)
- MME (membrane metalloendopeptidase)
- RGS1 (regulator of G protein signaling 1)
- BEX4 (brain expressed X-linked 4)
- MOCOS (molybdenum cofactor sulfurase)
- FLRT2 (fibronectin leucine rich transmembrane protein 2)
- TPSB2 (tryptase beta 2)
- STC2 (stanniocalcin 2)
- RPS6KA2 (ribosomal protein S6 kinase A2)
- SRPX (sushi repeat containing protein X-linked)
- TNC (tenascin C)
- SOCS2 (suppressor of cytokine signaling 2)
- ATP2B1 (ATPase plasma membrane Ca2+ transporting 1)
- ANO1 (anoctamin 1)
- TCF4 (transcription factor 4)
- NEBL (nebulette)
- MGST3 (microsomal glutathione S-transferase 3)
- PTN (pleiotrophin)
- SQSTM1 (sequestosome 1)
- RUNX1T1 (RUNX1 partner transcriptional co-repressor 1)
- RPS4Y1 (ribosomal protein S4 Y-linked 1)
- CD24 (CD24 molecule)
- SCGB2A2 (secretoglobin family 2A member 2)
- XBP1 (X-box binding protein 1)
- IDH1 (isocitrate dehydrogenase (NADP(+)) 1)
- KIF5C (kinesin family member 5C)
- ISG20 (interferon stimulated exonuclease gene 20)
- MALL (mal, T cell differentiation protein like)
- DUSP1 (dual specificity phosphatase 1)
- CTH (cystathionine gamma-lyase)
- NMRK1 (nicotinamide riboside kinase 1)
- IGHM (immunoglobulin heavy constant mu)
- MAP1B (microtubule associated protein 1B)
- CCDC92 (coiled-coil domain containing 92)
- TPSAB1 (tryptase alpha/beta 1)
- PSAT1 (phosphoserine aminotransferase 1)
- MXI1 (MAX interactor 1, dimerization protein)
- RND3 (Rho family GTPase 3)
- F3 (coagulation factor III, tissue factor)
- VAT1 (vesicle amine transport 1)
- COBL (cordon-bleu WH2 repeat protein)
- EGR1 (early growth response 1)
- BHLHE41 (basic helix-loop-helix family member e41)
- ME1 (malic enzyme 1)
- EFS (embryonal Fyn-associated substrate)
- PTP4A1 (protein tyrosine phosphatase 4A1)
- ETV1 (ETS variant transcription factor 1)
- IGHA1 (immunoglobulin heavy constant alpha 1)
- SCUBE2 (signal peptide, CUB domain and EGF like domain containing 2)
- RHOBTB3 (Rho related BTB domain containing 3)
- MMP3 (matrix metallopeptidase 3)
- MVP (major vault protein)
- CLC (Charcot-Leyden crystal galectin)
- LRRC15 (leucine rich repeat containing 15)
- ARHGEF2 (Rho/Rac guanine nucleotide exchange factor 2)
- ERBB4 (erb-b2 receptor tyrosine kinase 4)
- HEPH (hephaestin)
- RRAGD (Ras related GTP binding D)
- PLPP3 (phospholipid phosphatase 3)
- CHAC1 (ChaC glutathione specific gamma-glutamylcyclotransferase 1)
- MLPH (melanophilin)
- SHTN1 (shootin 1)
- PAWR (pro-apoptotic WT1 regulator)
- GPR137B (G protein-coupled receptor 137B)
- CD55 (CD55 molecule (Cromer blood group))
- ID4 (inhibitor of DNA binding 4)
- CYFIP2 (cytoplasmic FMR1 interacting protein 2)
- ANK3 (ankyrin 3)
- ID3 (inhibitor of DNA binding 3)
- SLC4A4 (solute carrier family 4 member 4)
- IDS (iduronate 2-sulfatase)
- ZSCAN18 (zinc finger and SCAN domain containing 18)
- NUPR1 (nuclear protein 1, transcriptional regulator)
- GRIA2 (glutamate ionotropic receptor AMPA type subunit 2)
- CHMP1B (charged multivesicular body protein 1B)

Down-regulated or lower (77):
- AGRN (agrin)
- BMP4 (bone morphogenetic protein 4)
- BST2 (bone marrow stromal cell antigen 2)
- C2CD5 (C2 calcium dependent domain containing 5)
- CFB (complement factor B)
- CFI (complement factor I)
- CHGB (chromogranin B)
- CLPX (caseinolytic mitochondrial matrix peptidase chaperone subunit X)
- CRABP1 (cellular retinoic acid binding protein 1)
- CSTA (cystatin A)
- CTNNAL1 (catenin alpha like 1)
- CTSC (cathepsin C)
- CTSH (cathepsin H)
- DKK1 (dickkopf Wnt signaling pathway inhibitor 1)
- DPYD (dihydropyrimidine dehydrogenase)
- EIF4G1 (eukaryotic translation initiation factor 4 gamma 1)
- FGB (fibrinogen beta chain)
- GOLT1B (golgi transport 1B)
- GRB14 (growth factor receptor bound protein 14)
- H4C3 (H4 clustered histone 3)
- HLA-DQA1 (major histocompatibility complex, class II, DQ alpha 1)
- HLA-DQB1 (major histocompatibility complex, class II, DQ beta 1)
- HPRT1 (hypoxanthine phosphoribosyltransferase 1)
- HSP90B1 (heat shock protein 90 beta family member 1)
- HSPA8 (heat shock protein family A (Hsp70) member 8)
- HSPD1 (heat shock protein family D (Hsp60) member 1)
- IFI16 (interferon gamma inducible protein 16)
- IFITM2 (interferon induced transmembrane protein 2)
- IGFBP2 (insulin like growth factor binding protein 2)
- IGFBP7 (insulin like growth factor binding protein 7)
- IL32 (interleukin 32)
- ITGB1BP1 (integrin subunit beta 1 binding protein 1)
- KCTD12 (potassium channel tetramerization domain containing 12)
- KRT23 (keratin 23)
- LAMB1 (laminin subunit beta 1)
- LGALS3BP (galectin 3 binding protein)
- LUC7L3 (LUC7 like 3 pre-mRNA splicing factor)
- MAGEA12 (MAGE family member A12)
- MAGEA3 (MAGE family member A3)
- MAGEA6 (MAGE family member A6)
- MMP7 (matrix metallopeptidase 7)
- MSH2 (mutS homolog 2)
- NBL1 (NBL1, DAN family BMP antagonist)
- NMU (neuromedin U)
- NR2F2 (nuclear receptor subfamily 2 group F member 2)
- PAICS (phosphoribosylaminoimidazole carboxylase and phosphoribosylaminoimidazolesuccinocarboxamide synthase)
- PCLAF (PCNA clamp associated factor)
- PCNA (proliferating cell nuclear antigen)
- PEG10 (paternally expressed 10)
- POLE2 (DNA polymerase epsilon 2, accessory subunit)
- PRNP (prion protein (Kanno blood group))
- PTGDS (prostaglandin D2 synthase)
- PTGER4 (prostaglandin E receptor 4)
- RAB40B (RAB40B, member RAS oncogene family)
- RECQL (RecQ like helicase)
- RFNG (RFNG O-fucosylpeptide 3-beta-N-acetylglucosaminyltransferase)
- S100A4 (S100 calcium binding protein A4)
- S100A8 (S100 calcium binding protein A8)
- SDC2 (syndecan 2)
- SEMA3C (semaphorin 3C)
- SERBP1 (SERPINE1 mRNA binding protein 1)
- SERPINF1 (serpin family F member 1)
- SLC16A3 (solute carrier family 16 member 3)
- SLC2A5 (solute carrier family 2 member 5)
- SNRPA1 (small nuclear ribonucleoprotein polypeptide A')
- SNRPB (small nuclear ribonucleoprotein polypeptides B and B1)
- SORBS3 (sorbin and SH3 domain containing 3)
- SPARC (secreted protein acidic and cysteine rich)
- STMN1 (stathmin 1)
- TARBP1 (tRNA guanosine 2 -O-methyltransferase TARBP1)
- TGFBR2 (transforming growth factor beta receptor 2)
- TM9SF3 (transmembrane 9 superfamily member 3)
- TMEM123 (transmembrane protein 123)
- TOP2A (DNA topoisomerase II alpha)
- TRIP13 (thyroid hormone receptor interactor 13)
- TYMS (thymidylate synthetase)
- UNG (uracil DNA glycosylase)
